Gene set: CRCGN014_HEPG2_24H:E17
Species: Homo sapiens
Database: Harmonizome dataset Carcinogenome Chemical Perturbation Carcinogenicity Signatures
Description: tert-butylhydroquinone 40.0 um perturbation at 24 h in HEPG2 (Carcinogenome)
Set type: small molecule perturbation
Association: gene-small molecule perturbation associations by differential expression of gene following small molecule perturbation
Measurement: gene expression by L1000 assay

Increased expression (32):
ABCC5 TXNRD1 ABHD4 TIAM1 STK10 PACSIN3 UBQLN2 ABCB6 KEAP1 UGDH MAP7 CTSL CNPY3 CYCS CCP110 KIF5C CXCL2 DNTTIP2 NOSIP AXIN1 MCM3 RXYLT1 MYC GRB10 GCLM
ST6GALNAC2 TEX10 ADSS2 NPDC1 CBR1 NUDT9 FOSL1

Decreased expression (30):
SCAND1, GNAS, CCNB2, HSD17B11, C2CD5, SLC2A6, DHRS7, HMGCS1, TRIB3, CDC20, ZDHHC6, NFKBIA, IDH1, LDHD, PEG10, ASL, TLE1, NSDHL, FAIM, EGF, GDF15, HERPUD1, ECH1, ERBB2, TARBP1,
MANF, MAPK13, PYCR1, FBXL2, CASP3
